GSE185519 1 V 7 GILTERITINIB HUMAN
Homo sapiens, Enrichr library RummaGEO DrugPerturbations 2025

Study: GSE185519
Set type: genes differentially expressed after treatment with a drug or compound
Resource: https://rummageo.com/

Up-regulated or higher (61):
- MPO (myeloperoxidase)
- CXCR4 (C-X-C motif chemokine receptor 4)
- PCDHA6 (protocadherin alpha 6)
- FBXL22 (F-box and leucine rich repeat protein 22)
- TBC1D3G (TBC1 domain family member 3G)
- DPEP2 (dipeptidase 2)
- MS4A6A (membrane spanning 4-domains A6A)
- VDAC3 (voltage dependent anion channel 3)
- BASP1 (brain abundant membrane attached signal protein 1)
- FGF23 (fibroblast growth factor 23)
- OR1A1 (olfactory receptor family 1 subfamily A member 1)
- ABCA7 (ATP binding cassette subfamily A member 7)
- AP1S3 (adaptor related protein complex 1 subunit sigma 3)
- MXD4 (MAX dimerization protein 4)
- NKD2 (NKD inhibitor of Wnt signaling pathway 2)
- CES1 (carboxylesterase 1)
- LAMP1 (lysosome associated membrane protein 1)
- LSP1 (lymphocyte specific protein 1)
- ZNF564 (zinc finger protein 564)
- PRRG4 (proline rich and Gla domain 4)
- NCALD (neurocalcin delta)
- PRR33 (proline rich 33)
- TMOD1 (tropomodulin 1)
- ZNF556 (zinc finger protein 556)
- PLAC8 (placenta associated 8)
- TSPAN1 (tetraspanin 1)
- MGST1 (microsomal glutathione S-transferase 1)
- FUCA1 (alpha-L-fucosidase 1)
- KIAA0930 (KIAA0930)
- LILRA2 (leukocyte immunoglobulin like receptor A2)
- CLPTM1 (CLPTM1 regulator of GABA type A receptor forward trafficking)
- DTX4 (deltex E3 ubiquitin ligase 4)
- CXCR2 (C-X-C motif chemokine receptor 2)
- IRX3 (iroquois homeobox 3)
- TASL (TLR adaptor interacting with endolysosomal SLC15A4)
- GAPT (GRB2 binding adaptor protein, transmembrane)
- LRRC20 (leucine rich repeat containing 20)
- PBXIP1 (PBX homeobox interacting protein 1)
- HSP90B1 (heat shock protein 90 beta family member 1)
- HLA-DMA (major histocompatibility complex, class II, DM alpha)
- DIRAS3 (DIRAS family GTPase 3)
- SLC26A8 (solute carrier family 26 member 8)
- FYB1 (FYN binding protein 1)
- MIMS2 (mitochondrial inner membrane structural 2)
- CACNA2D3 (calcium voltage-gated channel auxiliary subunit alpha2delta 3)
- CPM (carboxypeptidase M)
- TNFSF13B (TNF superfamily member 13b)
- MSLN (mesothelin)
- ALDH4A1 (aldehyde dehydrogenase 4 family member A1)
- RUBCNL (rubicon like autophagy enhancer)
- SERPINB10 (serpin family B member 10)
- CALR (calreticulin)
- PDK2 (pyruvate dehydrogenase kinase 2)
- HADHA (hydroxyacyl-CoA dehydrogenase trifunctional multienzyme complex subunit alpha)
- B3GNT7 (UDP-GlcNAc:betaGal beta-1,3-N-acetylglucosaminyltransferase 7)
- SYDE2 (synapse defective Rho GTPase homolog 2)
- NKX3-1 (NK3 homeobox 1)
- OFD1 (OFD1 centriole and centriolar satellite protein)
- RNASE6 (ribonuclease A family member 6)
- TENT5A (terminal nucleotidyltransferase 5A)
- MAP4K1 (mitogen-activated protein kinase kinase kinase kinase 1)

Down-regulated or lower (319):
KIFC3, MUC1, CACNA2D4, KREMEN1, CISH, SMIM3, MYH15, GPT2, SLC45A3, PLAU, TMC6, ZNF598, CDPF1, TOX, SEPTIN5, MB, SAXO5, SOCS1, TMEM68, LPAR1, MTHFD2, IL4I1, WARS1, CCND1, LOC102724560,
OAS1, MGAM2, TJAP1, SPRY1, AGPAT4, MARS1, PPM1M, ZNF80, GJA1, PRR5L, IFRD1, AGXT, ALDH1L2, TSEN15, PSAT1, RNF41, CABLES1, TESPA1, CARD9, TNFSF9, GET1-SH3BGR, PYCR1, ANAPC10, ADM2, BTBD19,
RTL9, GSDME, DPYSL2, MAFG, AXL, SPTB, SIAH2, RGS1, CXCL11, PPM1E, BCL3, PTP4A3, MX2, TREML2, KLHDC7B, IFI44, RAB43, ADCY6, XBP1, PNCK, HERPUD1, SLC1A4, FBXW10B, CCRL2, PSPH,
SHMT2, SLC6A9, SH3PXD2B, APOL6, PARP14, CHAC1, IL2RA, OTOF, SBDS, TACC2, TRAF1, ANGPT1, PCK2, RHOBTB3, SPRY4, SNURF, IFI16, CAMTA2, CECR2, DYNLT4, KCNE1, ST6GALNAC6, ERRFI1, IFIT2, OASL,
SLCO4C1, ORM1, CEBPG, PACC1, NES, OAS2, IL33R, CDC42EP1, NHSL1, SLC1A5, CCND2, IFI6, GATA2, GPR25, INHBE, ASNS, IFIT5, MAN1A1, RSAD2, NAB2, MMP14, PPP1R18, RGCC, XIRP1, CFH,
ETV5, SCN4A, ALOX12, SNAI1, PPARD, OPN3, SIGLEC1, DLX2, RNASEH2A, PIM3, TNFRSF12A, PLSCR1, CDH24, USP18, CD80, RNF145, CEBPB, SARS1, BANK1, NTRK1, TARS1, KCTD15, RPS6KA2, OAS3, GABRG1,
CA9, FOSL1, NFKB2, PARP12, RMC1, KSR1, SLC7A5, IRF1, PABPC1L, HSPA6, S100P, LOC102724023, APOL4, SNAPC1, MX1, MFAP4, ARHGAP6, VEGFA, CCL5, POU6F1, ANK2, DDX60, SERPINE1, ARHGEF7, UBXN10,
APBB1, KCNG1, NLRP12, FMNL3, TOX2, PXMP2, CHMP5, RUMY3, TSC22D3, TGM2, TMEM263, TRIM16, PKDCC, KDM7A, EPRS1, LONP1, CMPK2, NAA11, CSF1, DDIT4, IER3, ISL2, GGT5, B4GALT3, HEG1,
BIN2, ANGPTL2, IL31RA, SLC47A2, GDF15, EXT1, PECR, PTPN13, ARID3B, P2RX7, ALDH1A3, FCMR, IFIT3, FYN, SLC2A3, IRF9, TRIB3, ITGB5, COXFA4L2, IFNL1, ADGRG3, IFIH1, MAFF, ULBP1, INAVA,
SH3PXD2A, DUSP5, SLC3A2, SDC3, FADS2, ORM2, CBX6, ENPP2, DLGAP4, PLK3, KIZ, RGS16, STX1A, ITGAX, NFILZ, GARS1, PHGDH, VWF, PDGFA, MAN1C1, STON1, IER5, ASS1, CSNK2A3, TRIP10,
STON1-GTF2A1L, FCER2, JDP2, SLC6A12, BMP6, DUSP6, GRB10, SLC20A1, PVR, UPP1, MTHFD1L, LZTS1, MFSD2A, STC2, ADAMTS14, BIVM-ERCC5, GPR84, BHLHE40, YARS1, ZBTB32, DZIP1, EGR1, KIF21B, RNF19B, GNG8,
EPSTI1, OCSTAMP, SOCS3, VSIG2, CXCL10, MYC, ATP10A, HERC5, COL5A1, PNKD, SAMD9L, PARP9, PIM2, TUBE1, IL15RA, VWA7, SEMA7A, PLAUR, IFIT1, CARS1, GDAP1L1, XAF1, TBC1D16, PEA15, HIC1,
LPO, CD55, HERC6, ANKFN1, SESN2, NTSR1, NFKBID, SLC25A25, NR4A1, SLC6A8, DACT3, AARS1, TNFRSF10D, BCAT1, JUN, ZNF286A, RTCA, GUCY2F, BATF3
